# MAPK9 knockdown 96h A549

Organism: Homo sapiens
Source: Enrichr library L1000 Kinase and GPCR Perturbations
Set type: genes differentially expressed after knockdown, knockout, mutation or overexpression of the named gene
Resource: https://clue.io/

Up-regulated or higher (300):
ABCC5, ACAA2, ACIN1, ACTR8, ADAM30, ADGRB1, AFAP1, AFF2, AFF4, AKAP13, ALOX12P2, ANKRA2, ANKRD26, ASMTL-AS1, ATF3, ATP2B3, AVPR2, B3GALT2, B3GAT1, B4GALT1, BBS9, BCAS3, BRAF, BRSK2, BSPRY,
C8B, C8orf44, CACNA1F, CACNA1G, CADPS, CASP2, CATSPERG, CCDC121, CCDC181, CCDC40, CCDC82, CCDC87, CDADC1, CDKL3, CER1, CHAT, CHRM4, CHRNA4, CPLANE1, CRTC3, CRYBG2, CRYGA, CSNK1E, CST8, CTLA4,
CTSS, CUL3, CX3CR1, DCAKD, DENND2A, DEPDC5, DGCR6L, DIO2, DNAJA2, DNAJC28, DOK2, DRD3, DRD4, DTNA, DTX3, ECE1, ECSIT, EEA1, EEF1A1, EEF1G, EFL1, EIF5B, ELP6, EPHA1, EPM2A,
ERN1, ESRRB, ETV3, EXD3, EXTL1, FAM30A, FGF23, FGFR2, FJX1, FMO3, FOXD3, FOXL1, GAB1, GABRR1, GADD45G, GALR1, GAPDHS, GATA1, GCM1, GCNT1, GDF5, GFRA2, GGTLC2, GLRA1, GNL3LP1,
GNRH2, GPA33, GPR173, GPR27, GPRIN2, GRIK1, GRIK5, GTF3C4, GTPBP1, H4C13, H4C7, HABP4, HADHB, HAPLN2, HCRT, HGC6.3, HIF3A, HOXA2, HOXA6, HOXD10, HS6ST1, HTR2C, IL2RA, IMPG2, IRAK3,
IRX5, JAK3, JCAD, KCNB2, KCNJ14, KIAA0753, KIF16B, KIF1A, KIF3B, KRT8, LAMTOR5, LGALS13, LINC01565, LOC100130741, LOC100131510, LOC257152, LOC441204, LOX, LPL, LTF, LUZP1, LY6G6E, MAGEA11, MAP3K13, MAS1,
MATN1, MCF2L-AS1, MEF2A, MIER2, MOCS3, MRAS, MRPL41, MUS81, MYLK3, NECTIN1, NKX2-5, NOX1, NPR1, NPR3, NPY4R, NTN3, NUBPL, NXN, OAZ1, OLFML2A, OMD, OR2F1, OR2H2, OR3A2, OR7E19P,
OSM, OXCT2, PACRG, PARP11, PCDHGA11, PDGFB, PIGZ, PIK3CD, PLA2G2E, PLA2G5, POLH, POU3F1, PRMT2, PROP1, PRR15L, PRX, RABEP1, RAD50, RALYL, RAPGEF4, RARA, RASAL2, RBBP9, RGS6, RIMS2,
RND2, RNFT1, RPL23A, RPL27, RPL30, RPL35A, RPL41, RPL7, RPL7A, RPL9, RPLP0, RPLP1, RPS10, RPS12, RPS13, RPS15, RPS17, RPS18, RPS23, RPS24, RPS4X, RRN3P1, RSPH14, RSRP1, RXFP3,
SCAMP1, SCAPER, SCN11A, SCN2B, SCRN3, SEMA4F, SEMA6A, SKIC8, SLAMF8, SLC10A2, SLC28A2, SNN, SORL1, SP100, SPINK4, SPMAP2, SRRT, SSBP2, SSPN, ST3GAL2, ST7L, ST8SIA3, STX6, SYN3, TAC3,
TBC1D22B, TBC1D2B, TBC1D30, TBCA, TBX1, TCEAL4, TDRD1, TIAM1, TLX3, TMLHE, TMPRSS6, TNFSF11, TNNI3K, TOGARAM1, TPT1P8, TRAPPC13, TRIM23, TRIP11, TTC3, TUB, TULP1, TXLNG, U2AF1, UBE3A, UBQLN3,
UCP1, ULK2, USP46, USP53, VPS45, VPS52, ZBTB43, ZBTB6, ZFHX2, ZFP2, ZFP37, ZIM2, ZKSCAN5, ZNF16, ZNF214, ZNF225, ZNF254, ZNF302, ZNF334, ZNF460, ZNF614, ZNF696, ZNF771, ZNF835, ZSCAN32

Down-regulated or lower (300):
ABCB8, ABCB9, ACAP2, ADAM18, ADAM19, ADGRE3, AGFG1, ANGEL2, ANKMY1, ANXA1, ANXA4, APOOL, ARHGAP15, ARL2BP, ARMC8, ASPM, ATF6B, ATRNL1, B4GALT3, BAZ2A, BIRC5, BORCS8, BRIP1, BTBD2, C1orf105,
C1orf174, C2CD2L, CASC3, CAV1, CCDC9, CD44, CDC23, CDC25B, CDKL5, CDKN2D, CENPA, CENPI, CENPO, CEP250, CFAP70, CHFR, CHMP4A, CHRD, CKAP2, CLTB, CMTR1, COL18A1, CPA2, CRHR2, CSRP1,
CSRP3, CUTC, CYB5A, CYTH3, DDC, DEAF1, DEGS1, DENND4B, DNAH2, DNM1, DOK3, DTYMK, DYRK1A, EEF1E1, EHBP1L1, ELF2, ELK1, ELOVL4, ENOX2, ENTPD2, EPN1, EPOR, ESPL1, FAF2, FAIM2,
FAM186A, FAM3A, FAM66D, FAM86C1P, FASTK, FBXO21, FBXO7, FLG, FLJ11292, FOXE3, FOXM1, FRG1, FSTL4, FTL, G6PD, GANAB, GDAP2, GGTLC1, GIPR, GMEB2, GNG12, GNG13, GPBP1L1, GTSE1, GUSBP11,
H1-10, H2AZ1, H3-4, HABP2, HAL, HAX1, HDAC3, HDAC7, HEYL, HIF1A, HMGB1, HTR1E, HUNK, ICMT, IFNA6, IGFALS, IKBKB, IKZF2, INPP5J, INTS15, IPCEF1, ITGAE, JPH2, KCNK7, KCNQ1DN,
KDELR2, KIF18B, KIF20B, KIR2DL1, KISS1, KPNA2, KRT83, KRT84, LDLR, LHPP, LILRA3, LIMD1, LMAN2, LOC100507619, LOC399904, LOC79999, LORICRIN, LPCAT1, LRRC37BP1, LSM4, MAD2L1, MALT1, MAN2B1, MAP2K2, MAP3K12,
MAP7D3, MAPK9, MCM10, MCM3AP, MCMBP, METAP1, METTL13, MLST8, MMP27, MRM1, MRNIP, MRPL24, MRPS31, MRPS7, MTMR14, MUC8, NADK, NCAPG2, NCAPH2, NDUFA8, NEBL, NFE2L1, NKX6-1, NME1, NOC2L,
NOL11, NPHP4, NT5DC3, NT5E, NUP155, ORC5, P2RY10, PANK4, PARD3, PARP12, PAX9, PCBD1, PCOLCE, PFKFB4, PGAM1, PIDD1, PIK3R4, PLD1, PLK4, PMCHL1, PMS2P3, POLE, POLR3F, PPAN, PPP1R14B,
PPP4R1, PRKAA1, PRKAR2A, PRKRA, PRM1, PRRG2, PSAP, PSMB6, PSMC3IP, PSME4, PSPC1, PTBP1, PTMS, QPCTL, QRICH1, RAB3D, RACK1, RAD51AP1, RAD54B, RANGAP1, RASSF7, RASSF8, RBMX2, RCE1, RETREG3,
RFC3, RHEB, RLIG1, RMC1, RMND5B, RPAIN, RPN1, RRP15, SAA3P, SBF1, SCAF11, SCAND2P, SCML2, SETD4, SFT2D2, SH2B3, SIPA1L3, SKP2, SLC25A40, SLC2A11, SLC2A4RG, SLC5A5, SLC7A1, SMPD2, SNTB2,
SP140, SP3, SPRED2, SPTLC3, SQSTM1, STAMBP, STK11, STXBP5L, STYXL1, SUMO1, SYNRG, TADA2A, TAS2R13, TBC1D10B, TBXAS1, TFPI2, TGFBI, TIMELESS, TIMM17A, TLR6, TMEM222, TNPO3, TOMM22, TRADD, TRIM66,
TTC21B, TTC38, TUBB6, TWF1, TXNL4B, TYW2, U2AF2, UCP3, ULBP1, UTP18, UTP25, VDAC3, VIM, VPS26C, WIPF2, YARS2, YBX3, YKT6, YME1L1, YY1AP1, ZDHHC3, ZFP64, ZGPAT, ZMYND10, ZNF76
